Organism: Homo sapiens
Source: Harmonizome dataset Tahoe Therapeutics Tahoe 100M Perturbation Atlas
Set type: drug perturbation
Association: gene-drug perturbation associations by differential expression of gene following drug perturbation
Measurement: gene expression by RNA-seq

Increased expression (100):
PLOD2 HNRNPA2B1 GRAMD4 NDRG1 PDE4D HMGB3 GBE1 CAMK1D SINHCAF GRB10 FAM13A HSP90AB1 MYH9 ADARB2 HSP90AA1 VEGFA ZNF292 TPM3 HSPD1 NUP58 RPL3 NEDD4L CENPF ARHGAP26 SRRM2
HNRNPA1 PDIA6 CHGB HNRNPU ATP8B1 AFF1 SET SMC1A IRS2 ENO1 CTNNA1 CCNY CA8 PKM NUMA1 MBNL2 DNAJC5 HIVEP2 CALR EGLN3 SPTBN1 RALGAPA2 GOLIM4 DENND1A NAMPT
PIAS2 EGLN1 BNIP3 FKBP9 HYOU1 UBE2QL1 CHD7 XPO1 RPL4 ARGLU1 HDGF ERRFI1 BNIP3L PLEKHA1 NCKAP1 RPS12 ATP5F1A MIDEAS HSPA8 SPAG5 TSR1 AUH SFPQ TPD52 DOT1L
POLR2B PTPN12 PEG10 PPME1 KDM3A NT5C3A NTS RNF145 RREB1 PFKFB4 PGK1 RNASE12 MSN TMSB4X KDM1A CHD1L FMNL2 CEMIP P4HA1 INSIG2 NFE2L1 EEF2 DGKD DYRK1A MCL1

Decreased expression (100):
- NRG1 (neuregulin 1)
- NALF1 (NALCN channel auxiliary factor 1)
- RIMS2 (regulating synaptic membrane exocytosis 2)
- SNAP25 (synaptosome associated protein 25)
- GAPDH (glyceraldehyde-3-phosphate dehydrogenase)
- SNTG1 (syntrophin gamma 1)
- CNKSR3 (CNKSR family member 3)
- RIT2 (Ras like without CAAX 2)
- MYCBP2 (MYC binding protein 2)
- INHBA (inhibin subunit beta A)
- GRIK1 (glutamate ionotropic receptor kainate type subunit 1)
- NKAIN2 (sodium/potassium transporting ATPase interacting 2)
- SYT1 (synaptotagmin 1)
- PDE10A (phosphodiesterase 10A)
- GPC6 (glypican 6)
- FTL (ferritin light chain)
- GPC5 (glypican 5)
- CACNA2D1 (calcium voltage-gated channel auxiliary subunit alpha2delta 1)
- SMYD3 (SET and MYND domain containing 3)
- PTCHD4 (patched domain containing 4)
- PDE4B (phosphodiesterase 4B)
- PTMA (prothymosin alpha)
- TENM1 (teneurin transmembrane protein 1)
- HSPA5 (heat shock protein family A (Hsp70) member 5)
- MAP1B (microtubule associated protein 1B)
- NBEA (neurobeachin)
- EGR1 (early growth response 1)
- NR3C1 (nuclear receptor subfamily 3 group C member 1)
- ZBTB20 (zinc finger and BTB domain containing 20)
- SLC7A2 (solute carrier family 7 member 2)
- ADGRL2 (adhesion G protein-coupled receptor L2)
- TXNRD1 (thioredoxin reductase 1)
- FGF14 (fibroblast growth factor 14)
- AOPEP (aminopeptidase O (putative))
- NIPBL (NIPBL cohesin loading factor)
- DGKB (diacylglycerol kinase beta)
- STAT1 (signal transducer and activator of transcription 1)
- PLCB1 (phospholipase C beta 1)
- FNDC3A (fibronectin type III domain containing 3A)
- GMDS (GDP-mannose 4,6-dehydratase)
- LOC112694756 (uncharaterized LOC112694756)
- NOVA1 (NOVA alternative splicing regulator 1)
- ARB2A (ARB2 cotranscriptional regulator A)
- PEX5L (peroxisomal biogenesis factor 5 like)
- COL22A1 (collagen type XXII alpha 1 chain)
- PELI2 (pellino E3 ubiquitin protein ligase family member 2)
- ZNF804A (zinc finger protein 804A)
- ROBO1 (roundabout guidance receptor 1)
- ACTG1 (actin gamma 1)
- RALYL (RALY RNA binding protein like)
- GDAP1 (ganglioside induced differentiation associated protein 1)
- ASH1L (ASH1 like histone lysine methyltransferase)
- PHF14 (PHD finger protein 14)
- H1-0 (H1.0 linker histone)
- IFI6 (interferon alpha inducible protein 6)
- SMOC1 (SPARC related modular calcium binding 1)
- MDGA2 (MAM domain containing glycosylphosphatidylinositol anchor 2)
- KCNB2 (potassium voltage-gated channel subfamily B member 2)
- NR6A1 (nuclear receptor subfamily 6 group A member 1)
- KCNH7 (potassium voltage-gated channel subfamily H member 7)
- FOXC1 (forkhead box C1)
- WWOX (WW domain containing oxidoreductase)
- CDK13 (cyclin dependent kinase 13)
- TCF12 (transcription factor 12)
- KCND2 (potassium voltage-gated channel subfamily D member 2)
- STXBP5L (syntaxin binding protein 5L)
- KCTD8 (potassium channel tetramerization domain containing 8)
- VGF (VGF nerve growth factor inducible)
- KCNJ6 (potassium inwardly rectifying channel subfamily J member 6)
- CDH12 (cadherin 12)
- CPE (carboxypeptidase E)
- SLC36A4 (solute carrier family 36 member 4)
- DENND4A (DENN domain containing 4A)
- PITPNM2 (phosphatidylinositol transfer protein membrane associated 2)
- CSMD3 (CUB and Sushi multiple domains 3)
- MT2A (metallothionein 2A)
- UBB (ubiquitin B)
- EFNA5 (ephrin A5)
- CNTNAP5 (contactin associated protein family member 5)
- AUTS2 (activator of transcription and developmental regulator AUTS2)
- ANKHD1 (ankyrin repeat and KH domain containing 1)
- AP1S3 (adaptor related protein complex 1 subunit sigma 3)
- ARL6IP1 (ARL6 interacting reticulophagy regulator 1)
- STXBP5 (syntaxin binding protein 5)
- ST18 (ST18 C2H2C-type zinc finger transcription factor)
- NSMCE2 (NSE2 SUMO ligase component of SMC5/6 complex)
- RAB2A (RAB2A, member RAS oncogene family)
- TOX (thymocyte selection associated high mobility group box)
- KIAA0825 (KIAA0825)
- NPAS3 (neuronal PAS domain protein 3)
- RNF213 (ring finger protein 213)
- BCAS3 (BCAS3 microtubule associated cell migration factor)
- FBXL17 (F-box and leucine rich repeat protein 17)
- RPS21 (ribosomal protein S21)
- TCF7L2 (transcription factor 7 like 2)
- FAF1 (Fas associated factor 1)
- TENT5A (terminal nucleotidyltransferase 5A)
- PCSK2 (proprotein convertase subtilisin/kexin type 2)
- RAB7A (RAB7A, member RAS oncogene family)
- GLCCI1 (glucocorticoid induced 1)

Gene list: Edoxaban (tosylate monohydrate)_SHP-77
Edoxaban (tosylate monohydrate) perturbation in SHP-77 cell line (Tahoe Therapeutics)
